Organism: Homo sapiens
Source: Enrichr library LINCS L1000 Chem Pert
Set type: genes differentially expressed after treatment with a drug or compound
Resource: https://clue.io/

Up-regulated or higher (39):
ADH5 ANKRA2 ANKRD12 APBA1 APOE ARHGAP28 ASAH1 ATXN10 BABAM2 BTF3 C11orf71 CA12 CACYBP CASKIN2 CBFA2T2 CD81 CGREF1 CHRDL1 CLN3 COLGALT2 CORO1A CPA2 EP300 EPS15 GHR
GMNN GNB5 GPC4 HLA-DRA IFNA2 KAT7 KHDRBS3 KIAA0485 MSH6 NPAS1 PIGF PRCP PRY SLC25A4

Down-regulated or lower (8):
- ATP2B2 (ATPase plasma membrane Ca2+ transporting 2)
- HAVCR1 (hepatitis A virus cellular receptor 1)
- FAM120A (family with sequence similarity 120 member A)
- SRC (SRC proto-oncogene, non-receptor tyrosine kinase)
- PCMT1 (protein-L-isoaspartate (D-aspartate) O-methyltransferase)
- NPR2 (natriuretic peptide receptor 2)
- HSPG2 (heparan sulfate proteoglycan 2)
- DTNA (dystrobrevin alpha)

Gene list: CPC010 VCAP 24H-rimcazole-10.0
